# Niacin-2625 mg/kg in Water-Rat-Liver-3d

Organism: Rattus norvegicus
Source: Enrichr library DrugMatrix
Set type: genes differentially expressed in rat or human cells and tissues after a compound
Resource: https://ntp.niehs.nih.gov/drugmatrix/

Up-regulated or higher (301):
Nbn, Kmo, C2, Rpl12, Fth1, Rpl29, Hp, Tsku, Ltap1, Cltc, Ppp1cb, Pck1, Snrpel1, Hnrnpf, Ptpn21, Rfc1, Slc4a4, Son, Srd5a1, Jup, Timm8a1, Uox, Rufy3, Mpst, Adtrp,
Kdelr2, C5l1, Tat, Mat1a, Itih4, Rps6, Ghdc, Ppp2ca, LOC679725, Adh1c, Olig1, Il1a, Hspe1, Gstp1, Nrbp2, Avpr1a, Atp1b1, C4bpb, Fmo5, Rpsa, Ghr, Egfr, Nupr1, Acss2, Bckdhb,
Ftcd, Klf6, Emc3, Serpina10, Plaat3, Cox7a2l, Orm1, Asgr2, Med1, Mlycd, Ppp1cc, Psmb3, Gnmt, Ibsp, Acsl4, Il6r, Plpp3, Cyp51, Perp, Fos, Irf7, Rack1, Eif3h, Fgb, Mvd,
Gck, Gstt3, A2m, Rheb, Cyp2a2, Spp2, Mmp2, Hmgcs1, Grpel1, Uqcrh, Mrps31, Macroh2a1, Slc16a1, Osbpl9, Fahd2a, C3, Fetub, Pnpt1, H1f0, Wbp1l, Pgcka1, Pigr, Hmgcr, Itih3, Gda,
Cpq, Cpt1a, Acadl, Ifrd1, Alas1, Inmt, Ap2m1, Slc10a1, Hmga2, Cnot10, Pccb, Apoa1, Bola1, Acox1, Msmo1, Acta2, Araf, Rnf139, Hypk, Cr1l, Glul, Hadhb, Ece1, Cyp7a1, Prodh1,
Tfrc, Lypla2, Slc38a4, Cth, Cmbl, Klkb1, Acsm2, C4bpa, Nedd8, Cyp3a18, Fh, Ugt2b15, Tmed9, Nr1h4, Nme1, Hacl1, Cyp3a23-3a1, F10, Glyatl2, Cfap20, Luc7l2, Psmb4, Sult1a1, Anpep, Enc1,
Atf3, Asgr1, Pecr, Ywhah, Rps17, Dapk1, Retreg1, Slc25a25, RGD1561181, Lipc, Cstb, Nlgn2, Cyp2c11, Fads1, Atp5mf, Maob, Gk, Rpl35a, Glod5, Il1rap, Tmem14c, Rps10, Hsd17b6, Ndel1, Ywhag,
Ndufb7, Echdc1, Snrnp25, Cox7b, Cfi, Rnf128, Slc38a2, Hspa8, Apoe, Mapk6, Lsr, RGD1564906, Mfsd2a, Ca5a, Rpl32, Ang, RGD1309362, Vdac2, Dusp2, Cyp2e1, Rbm39, Cyp2c6, Rdh7, Pcolce, Vrk3,
Prdx1, Tacr1, Oas1k, Scn4a, Apcs, Sc5d, Aadat, Rbp1, Rps3a, Ces1e, Sik1, RGD1565157, Rps8, Serpina3n, Icam1, Rps7-ps20, Rnls, Alad, Tmem97, Nptxr, Chka, Mdfic, Mgat1, Pnrc1, Nudt4,
Tgoln2, Diaph1, Ppp1r3c, Idi1, Dram2, Dpyd, Ehhadh, Btg2, C1qa, Papss2, Zfp354a, Cd14, Usp18, Uqcrc2, Sod1, Psme1, Popdc2, Sult1e1, Hectd1, Hspb3, As3mt, Smad5, Serping1, Kcna2, Tsc22d3,
Upb1, Foxa3, Chpt1, Pgam1, Calm2, Ndufv2, Cept1, Eci3, Cp, Mtch2, Prodh2, Tmem176a, Zfp189, Comt, Mtarc2, Hadh, Enpep, Nfib, Aspg, Atp5f1a, Igfbp2, Xpo1, Adhfe1, Cd63, Hsd17b10,
Nipsnap1, Auh, Capn15, Atp5po, Tmem256, LOC120101643, Ctsl, Tob2, Vmp1, LOC120102456, Jun, UGT1A6, Ddx27, Klf9, Decr1, Zfp36, Rnd2, Ugdh, Lrp11, Sult2a1, Adamts1, Pts, Aldh6a1, Mbl1, Adora3,
Cd302

Down-regulated or lower (299):
Rida, Clpx, Tbca, Prph, Rnf114, Mrps33, Abcc6, Tubb4b, Dcxr, Mgst1, Gbe1, Mrpl11, Lage3, Slc25a30, Sec11c, Papolb, Rab11a, Akr1a1, C13h1orf115, Manf, Pon1, Micos10, Ndufb5, Stac3, Pgls,
Tmed2, Lamtor2, Mag, Gnb1, Gamt, Echs1, Ndufa10l1, Ugp2, G0s2, Axin1, Slc25a10, Pkig, Cavin3, Msrb1, Lhpp, Fabp7, Acy1, Adi1, Acox2, Nipsnap3a, Oaf, Pfkfb1, Lcat, Ca3, Clp1,
Tmed7, Sert1, Pex13, Hnrnpm, Pemt, Rbis, Vtn, Apoa2, Eif5, Hspa5, Ndufb8, St3gal6, Tprg1l, Acly, Tarbp2, Sdf4, Ncln, Akr1c14, LOC685548, Trir, Txn1, Gspt1, Mrfap1, Samm50, Serf2,
Hrg, Mcee, Pah, Rps11, Psme4, Nrep, Asic3, Nr1h3, Macrod1, Mdh2, Ttn, Mrps23, Srm, Mpp1, Abhd14b, Tram1, Wfdc2, Psmb9, Grhpr, Cd1d1, Ak3, Plbd2, Crym, Bsg, Scp2,
Sigmar1, Wdr83os, Psmc4, Slc37a4, Phb2, S100a16, Trap1, Ssr2, Shmt2, Serpina3c, Sparc, Ephx1, Plcg1, Swi5, Psmd2, Gjb1, Dnajc3, Esd, Hal, Sdf2l1, Ammecr1l, Isca2, Kdelr1, Csrp1, Rps20,
Pyroxd2, Copa, Sec63, Alb, Park7, Erp29, Pdia4, Cela1, Cpn1, Ddc, Apoa5, Mrpl32, Cops9, Guk1, Dgat2, SULT1C1, Ndufs7, Azgp1, Gdi2, Tst, Cox18, Dynll2, Cdc50a, Snx3, Gstm1, Gsta3,
Pold4, Atp5mc1, Sdc2, Bkgd, Psmd4, Cyb5a, Apoc1, Mpnd, Pdia3, Naxd, Cdipt, Csad, Taldo1, Selenop, Serpind1, Dus1l, Gc, Eef2, Cnn3, Ccdc47, Rpl6, Tyrobp, Dctpp1, Notch2, Fbxo9,
Uxt, Rps19, Cdv3l1, Etf1, Mal2, Amfr, Mgat4b, Reln, Npc2, Smim14, Nedd4, Cycs, Pgrmc1, Selenof, Rpl23, Pklr, Hprt1, Gucy1b2, Ldhal1, Sf3b2, Ivd, Pacc1, Pgap6, Ran, Tmem205,
Pabir1, Rnf10, Rpl39, Slc46a1, Sdhb, Fkbp11, Eif2s1, Atp6v1h, Rab29, Rarres2, Slco2b1, Mrps25, Gabarap, Ebpl, Nit1, Ppa1, Arg1, Ethe1, Ndufb11, Pttg1ip, Gars1, Copb2, Fbp1, Sec11a, Atp5f1d,
Mif, Nfe2l2, Dpys, Acadvl, Uso1, Ubl4a, Psma4, Prkd3, Mrps5, Pmpca, Emc10, Nubp1, Ephx2, Ldha, Mgat2, Mrps24, Aadac, Nnt, C18h18orf32, Ostf1, Akr7a3, Rps15, Insig2, Sypl1, Ddx1,
Pxmp2, Vkorc1, Puf60, Timm13, Snw1, Osgin1, Mbd3, Tmbim6, Id3, Atp5f1c, Rnase4, Prelid1, Tuba1b, P4hb, Fabp1, C9, Tm4sf4, Tpsb2, Slpi, Wbp2, Trappc5, Khk, Fem1b, Hao2, Proc,
Haao, Baat, Tmem223, Aldh3a2, Acaa2, Cpb2, Mpc1, Ccl6, Hsd17b2, Srrm2, Dab2ip, Atp5mc3, Stmn1, Furin, Cyp2c22, Spcs3, Yipf1, Pdia5, Btf3, Dhtkd1, Polr2i, Selenow, Serp1
